Organism: Homo sapiens
Source: Harmonizome dataset CM4AI KOLF21J CRISPRi Gene Perturbation Atlas
Set type: gene perturbation
Association: gene-gene perturbation associations by differential expression of gene A following perturbation of gene B
Measurement: gene expression by RNA-seq

Increased expression (267):
CARD18 ADH1A MFAP5 LYNX1 C11orf86 TRIM74 TRPV3 TRPV6 F7 C1orf146 TDRD1 C9orf152 AIFM3 TMEM191B SLC5A8 OR52H1 PLIN4 PGAM4 DNASE1L2 PDIA2 CASP5 DDN CCNB3 MYBPC1 C8orf48
LCN10 PSCA CPB2 ARSH CNTN2 SGCG CCDC89 RNASE9 PRSS27 SCIN KRTAP13-4 C5orf46 STOML3 OXER1 EPHB3 SLC22A7 PRSS36 NPIPA7 SLC44A4 STOML1 LGALS2 MYO1A LOC124909439 HMX1 ACY3
CHRNB3 SLC22A9 GPR179 OR9H1 CCN6 TTLL13 H1-6 NECTIN4 AVPR1A SLC2A7 TREX2 FCMR OR52E5 LY6K GATA2 CCDC187 ODAPH SPATA31G1 SPMAP2L CIMIP1 SPATA31H1 SRARP CIBAR2 PEAK3 CFAP299
MEIOSIN GARIN6 SPEM2 GATA4 GATA6 CSAG3 LTBP2 PCDHB15 ZNF436 ATP13A4 OR2A1 FAM153A XPNPEP2 SIX3 SIX2 CCDC116 AGTR1 CLDN5 MAGEB3 PNPLA1 IL1R1 VCX3B C9 C7orf57 CACNG2
CCR8 CCR3 TFEB NPIPB9 CLIP4 NECAB2 TMEM210 SOWAHA EVPLL SERPINA6 SERPINA5 VWA7 COL17A1 PPP1R14C TIPE2 P2RX6 DNAH12 SHISA8 CGB7 EMP1 MR1 CCL17 CEBPE GPR12 HCRT
NOX3 HKDC1 CPA2 MAB21L1 ASTL SAMD7 PTPN22 GPRC6A CASQ1 ADAM18 EOMES SLC36A2 GOLGA8T GCNT3 DMRTB1 CFI POU4F1 C1orf105 LHX2 ITGA11 LY96 SCNN1D LRRC3 SPHKAP NTN3
NR5A1 GPR61 CA5A ART1 GLYATL3 TGM7 CYP3A43 GABRD KCNJ15 OR56B1 AGBL4 AMER3 GH2 UQCRH C9orf50 PLA2G4E FZD1 LY6G5C ZNF479 RTN4RL1 ERMN SDSL MBOAT4 MST1 CARD9
SPDYE2B SLC38A11 PSORS1C2 SUN3 AHSG GHRL CRYAB CACNG4 NLRC3 RNF128 DIO2 CATSPER2 NPC2 TTC9C RPS12 HGH1 ZBTB26 WDR59 PABPC5 EDF1 TPST2 DNAJB4 PLEKHB2 WDR45B WDR53
CHFR TGIF1 CYP2S1 MOV10 TGFBR2 MYO1C HSD11B1 ABTB1 CFHR3 BEX3 CACYBP SRRM1 TCTN1 MED4 OLFML1 SFRP5 CA11 NTN4 FAN1 TSSK6 APLN ASPG TMIE KIRREL1 MFSD1
MRPS18A ZFAND5 CNOT1 TXK ANO5 SOWAHC ARHGAP27 UQCRHL FNIP2 HS3ST1 LRBA TAS2R4 CCDC40 PWWP2B DMC1 CHPF2 ARL8A CLDND2 DCLK2 DERL3 SLC16A9 HES6 CSGALNACT1 EIF3F TFCP2L1
SRM ZNF114 DNAJC1 KBTBD4 SLC38A2 DEPDC4 C6orf120 NAALADL1 ZMYM3 PEX39 NACA TBC1D32 CACUL1 HSD17B8 ZNF426 SLIRP CRK

Decreased expression (112):
- LARP1B (La ribonucleoprotein 1B)
- ZNF473 (zinc finger protein 473)
- C5orf58 (chromosome 5 open reading frame 58)
- BGLAP (bone gamma-carboxyglutamate protein)
- SYTL3 (synaptotagmin like 3)
- FOXO4 (forkhead box O4)
- MISP3 (MISP family member 3)
- ARPC1A (actin related protein 2/3 complex subunit 1A)
- PCDHB3 (protocadherin beta 3)
- TMEM86B (transmembrane protein 86B)
- OVGP1 (oviductal glycoprotein 1)
- TMPRSS7 (transmembrane serine protease 7)
- TSHZ1 (teashirt zinc finger homeobox 1)
- KCNK2 (potassium two pore domain channel subfamily K member 2)
- PRDM1 (PR/SET domain 1)
- GPR78 (G protein-coupled receptor 78)
- TICAM1 (TIR domain containing adaptor molecule 1)
- TTC36 (tetratricopeptide repeat domain 36)
- SLC35D3 (solute carrier family 35 member D3)
- NLRP1 (NLR family pyrin domain containing 1)
- EYA4 (EYA transcriptional coactivator and phosphatase 4)
- DQX1 (DEAQ-box RNA dependent ATPase 1)
- CDH15 (cadherin 15)
- CELF6 (CUGBP Elav-like family member 6)
- CFAP74 (cilia and flagella associated protein 74)
- VXN (vexin)
- ARHGAP35 (Rho GTPase activating protein 35)
- PCDHGA1 (protocadherin gamma subfamily A, 1)
- C2CD4B (C2 calcium dependent domain containing 4B)
- TBXA2R (thromboxane A2 receptor)
- CHGB (chromogranin B)
- CXCR2 (C-X-C motif chemokine receptor 2)
- THRSP (thyroid hormone responsive)
- DNAJC5G (DnaJ heat shock protein family (Hsp40) member C5 gamma)
- ATP8B4 (ATPase phospholipid transporting 8B4 (putative))
- KLF4 (KLF transcription factor 4)
- RGPD3 (RANBP2 like and GRIP domain containing 3)
- ERN1 (endoplasmic reticulum to nucleus signaling 1)
- TEF (TEF transcription factor, PAR bZIP family member)
- NPY5R (neuropeptide Y receptor Y5)
- MITF (melanocyte inducing transcription factor)
- STRN (striatin)
- MAST3 (microtubule associated serine/threonine kinase 3)
- BBS12 (Bardet-Biedl syndrome 12)
- ARHGEF25 (Rho guanine nucleotide exchange factor 25)
- SRP9 (signal recognition particle 9)
- PEPD (peptidase D)
- ZNF554 (zinc finger protein 554)
- MYRF (myelin regulatory factor)
- PSMD14 (proteasome 26S subunit, non-ATPase 14)
- WDR88 (WD repeat domain 88)
- LHCGR (luteinizing hormone/choriogonadotropin receptor)
- XPNPEP1 (X-prolyl aminopeptidase 1)
- MAPK1 (mitogen-activated protein kinase 1)
- NEXN (nexilin F-actin binding protein)
- SACK1F (scaffolding CK1 anchoring protein F)
- HNRNPA1L3 (heterogeneous nuclear ribonucleoprotein A1 like 3)
- MAP4K3 (mitogen-activated protein kinase kinase kinase kinase 3)
- OXSM (3-oxoacyl-ACP synthase, mitochondrial)
- ALS2CL (ALS2 C-terminal like)
- INTS1 (integrator complex subunit 1)
- GRK3 (G protein-coupled receptor kinase 3)
- FRRS1L (ferric chelate reductase 1 like)
- SAAL1 (serum amyloid A like 1)
- FERMT3 (FERM domain containing kindlin 3)
- C1QTNF3 (C1q and TNF related 3)
- SLC44A1 (solute carrier family 44 member 1)
- CD72 (CD72 molecule)
- RNF111 (ring finger protein 111)
- UBC (ubiquitin C)
- SLC22A23 (solute carrier family 22 member 23)
- TMEM267 (transmembrane protein 267)
- CCM2L (CCM2 like scaffold protein)
- TRIM14 (tripartite motif containing 14)
- DCUN1D4 (defective in cullin neddylation 1 domain containing 4)
- ITSN1 (intersectin 1)
- GTF2H2 (general transcription factor IIH subunit 2)
- WASHC2C (WASH complex subunit 2C)
- CDC6 (cell division cycle 6)
- ACE (angiotensin I converting enzyme)
- ARFRP1 (ARF related protein 1)
- ZNF723 (zinc finger protein 723)
- TULP2 (TUB like protein 2)
- FLNC (filamin C)
- EFCAB6 (EF-hand calcium binding domain 6)
- DCK (deoxycytidine kinase)
- MED9 (mediator complex subunit 9)
- JHY (junctional cadherin complex regulator)
- ANGPT1 (angiopoietin 1)
- KDM4B (lysine demethylase 4B)
- ERCC3 (ERCC excision repair 3, TFIIH core complex helicase subunit)
- UNC80 (unc-80 subunit of NALCN channel complex)
- BTN3A2 (butyrophilin subfamily 3 member A2)
- PI4KB (phosphatidylinositol 4-kinase beta)
- RSBN1 (round spermatid basic protein 1)
- ORC1 (origin recognition complex subunit 1)
- MDN1 (midasin AAA ATPase 1)
- KDELR3 (KDEL endoplasmic reticulum protein retention receptor 3)
- PKD1 (polycystin 1, transient receptor potential channel interacting)
- NUS1 (NUS1 dehydrodolichyl diphosphate synthase subunit)
- BMP4 (bone morphogenetic protein 4)
- BUB1B-PAK6 (BUB1B-PAK6 readthrough)
- MMP15 (matrix metallopeptidase 15)
- PEG10 (paternally expressed 10)
- STX6 (syntaxin 6)
- NXN (nucleoredoxin)
- EHD2 (EH domain containing 2)
- PFAS (phosphoribosylformylglycinamidine synthase)
- ZNF595 (zinc finger protein 595)
- KIAA0319L (KIAA0319 like)
- SHISAL1 (shisa like 1)
- CACNB2 (calcium voltage-gated channel auxiliary subunit beta 2)

Set: TIMM21
translocase of inner mitochondrial membrane 21 homolog (yeast).  (NCBI Entrez Gene Database, 29090)
